Phgdh KO mouse GSE8555 sample 152
Mus musculus, Enrichr library Gene Perturbations from GEO

Study: GSE8555
Set type: genes differentially expressed after knockdown, knockout, mutation or overexpression of the named gene
Resource: http://www.ncbi.nlm.nih.gov/geo/

Up-regulated or higher (393):
Col4a2, Clic4, Dcaf13, Cks2, Rps18-ps6, Pabpc1, Atf4, Myh10, Gas5, Eif3f, Yars1, Serpinf1, Dek, Gpc3, Pcbp1, Bgn, Slc1a4, Gm3150, Morf4l1, Crabp1, Smc4, Pclaf, Mir100hg, Ahcy, Fndc3c1,
Eef1g, Dazap2, Snrpb2, 2410006H16Rik, Fau, Gm19579, Hnrnpu, Mest, Tars1, Hspd1, Pdgfra, Cachd1, Prpf8, Slc25a5, Rnaset2b, Cdk8, Snrpe, Fbn2, Slc25a3, Snrpb, Ywhae, Rps18, Vbp1, Bex2, Med18,
Alyref2, Rpl5, Tuba1b, Atp5mc3, Eef2, Hnrnpf, Serpinh1, Cfdp1, Grb10, Armcx2, Ccna2, Eif3g, Snrpg, Rps26, Psph, Rpl6, Hspe1, Rpl26, Psmb6, Plpp3, Igf2, Sem1, Lsm14a, Rps5, Ndufb9,
Zfp423, Rnf7, Atp5mc2, Nap1l1, Smarca5, Rpl21, LOC100044627, Rps8, Ctnnb1, Phldb2, Aamp, Slc7a5, Tpt1, Kctd15, Akr1a1, Twist2, Rps7, Sub1, Pdcd5, Ccnd1, Prom1, Igfbp4, Lamp1, Ehmt1, Aldh18a1,
Pcbp2, Hax1, Hspa5, Serpine2, Rps21, Col1a2, Ppid, Snrpa, Cdkn1c, Nedd4, Eef1b2, Psmb7, Pycr1, Tbca, Anp32b, Hsp90ab1, Hadh, Mrfap1, Atf5, Akap12, Cdh11, Polr2k, Glrx5, Ik, Gm2710,
Mcm5, Ppp4c, Rpl38, Ect2, Iars1, Rps17, Ranbp1, Mfap4, Tipin, Top2a, Cct2, Snai2, 6430706D22Rik, Col3a1, Sulf2, Gja1, Asns, Eif4ebp1, C1qbp, Cks1b, Nars1, Ttyh3, Gas1, Lum, Cnih1,
Gm5643, Eif4h, Rtraf, Mcm6, Blmh, Id1, Cth, Cald1, Ndufs2, Rps13, Slc25a4, Ivns1abp, Fn1, Set, Gm4076, Cap1, Tardbp, Hmga1b, Nup62, Rcn1, Gapdh, Dnajc8, Hnrnpc, Ndufs6, Elovl5,
Carm1, Lig1, Col4a1, Hmgn1, Ddx39b, Twist1, Rpl3, Uroc1, Banf1, G3bp1, Psma4, Mdh2, Magoh, Ei24, Gm12191, Mdk, Rps24, Npc2, Zfp362, Rps9, Eif3d, Smyd2, Cdca8, Impdh2, Paics,
Sf1, Hmga2, Cnpy2, Ppp1r15b, Snrpd1, Pgrmc1, Slc3a2, Hnrnpa1, Mars1, Rps29, Hmgb1, Golga7, Rps3a1, Trmt112, Lars1, Rrm2, Mcm4, Bex3, Rps27l, Chchd2, Calr, Cox4i1, Coxfa4, Zfhx4, Rpl11,
Srp68, Rpl8, Rcc2, Gng5, Fzd2, Ddx1, Rbms1, Pomp, Crabp2, Eif4b, Rpl27a, Nucleolin, Hmgb2, Eif1, Cars1, Srsf5, Arl6ip1, Snhg8, Rac1, Cbfb, Macroh2a2, Ddx3x, Aimp1, Net1, Tceal9,
Sars1, Odc1, Lamtor3, Psma2, Atp5pf, Gm19544, Septin11, Eif3a, Cacybp, LOC100504837, Cdc37, Rps23, Ddr2, Nutf2, Rps2, Smim48, Cox7a2l, Suclg1, Rpl14-ps1, Eif2s2, Tox2, Macroh2a1, Slc38a2, Ptma, Gm11847,
Rpl15, Psmc5, Hdac2, Kpna2, LOC100503055, Yap1, Uqcrc1, Birc5, Rpl23, Tmem230, S1pr3, Cop1, Plagl1, Ndufa1, Rps27rt, Limd2, Rplp2, Rps14, Rps28, Gpt2, Nefl, Cct5, Sparc, Npm1, Abraxas2,
Pigp, Mcts1, Peg3, LHFP, Tsen34, Trrap, Rnd3, Thbs1, Ddx17, Zfas1, Vdac3, LOC100505027, Ndufa13, Rpl35a, Eif3e, Chac1, Rpl36a, Cyth2, Shmt2, Tmem165, Tcp1, Ccnb2, Fbl, Sesn3, Hnrnpa2b1,
Ssrp1, Golm1, Rpl31, Psat1, Polr2m, Fstl1, Snx17, Aldh1l2, Herpud1, Lgals1, Ptges3, Rpl37rt, Sumo2, Igf2bp2, Eif4a1, Luc7l3, Zc3hav1l, Prkar1a, Krtcap2, Cdk11b, Gm6402, Slc7a1, Slc7a3, Itm2c, Rbbp7, Pisd-ps1,
Mthfd2, Gm16374, Gars1, Ddb1, Atp6v0c, Csrp2, Fkbp3, Rpsa, Fat1, Mcm2, Nop53, Plrg1, Nono, Rps27a, Csde1, Hsp90b1, H2ax, Pebp1, Cnn2, Cs, Tdg, Eif3c, Ccnd2, Cdk4, Bcat1,
Miat, Rpl13, Rpl4, Pgam1, Vcp, Gm8203, Psmc4, Mki67, Ndufv1, U2af1, Clns1a, P4hb, Alyref, Hnrnpul1, Trim28, Rpl14, Phf10

Down-regulated or lower (207):
Tnnc1, Eif4g2, Ndufs5, Hspa8, LOC100503721, Gm8096, Cox6b1, Ndel1, Rpl39-ps1, Actb, H2bc13, Ldha, Nme2, Tpi1, Wdr82, Stmn2, Elavl2, Rps15a, Sptan1, Eef1a1, Hmgcs1, Uqcrb, Rpl23a, Psmd14, Ubb-ps,
Dynlt1a, Actc1, Dpysl3, Gm12481, Fdps, Taldo1, Phgdh, Mylpf, Dcx, Ero1a, Idh1, Myl4, Scd2, Cd24a, Ahsp, Map1lc3b, Hbb-b1, Bhlhe22, Arhgap33, Calm1, Tubb2a-ps2, Rpl17-ps10, Ap2m1, Rps12, Aldoc,
Idi1, Basp1, Ndrg4, Arpc3, Hmgn2-ps1, Gnb2, Npdc1, Fez1, Nedd8, Hbb-bh1, Tmsb4x, Rpl10a, 9630010G10Rik, Gm3892, Rps16-ps2, Hnrnpa3, Rpl17, Selenow, Rab3a, Tmsb10, Fth1, Foxg1, Rpl31-ps12, Scg3, Nrep,
Dner, Celf5, GM19420, Gm6756, Acta1, Rpl28, Gdi2, Ndfip1, Tubb2a, Gm10335, Skp1, Stmn1, Sema3f, Aplp1, Cryba1, Ppia, Mapt, Klhl9, Nnat, Hba-x, Snrpn, Dstn, Oaz1, H2ac23, Svbp,
Tff1, Atp5f1c, Mir9-2hg, Myl1, Calm2, Col11a1, Stx7, Plxna2, Hnrnpk, Ibsp, Stmn3, Morf4l2, H1f0, Gng3, Crygb, Ttr, Zic1, Sbk1, Tnni1, Pcna, Postn, U2af2, Myh3, Ap3s1, Snrpd2,
Atp5po, Khdrbs1, Ndufv3, Map2, Crmp1, Enc1, Fnbp1l, Rps6-ps4, Commd5, Snap47, Rplp0, LOC630855, Rpl18a, Ppp2r2b, Pfn2, Marcks, Nop10, Sox11, Eno1b, Tubb3, Stmn4, GM19974, Tuba1a, Tubb2b, Ptprf,
Klhl13, Gpx1, Rpl7a, Tspan13, Gm8225, GM20309, Sqle, Dmxl2, Aph1a, Pgk1, Rps12-ps24, Neurod6, Cadm4, Adam4, Gpm6a, Fbxl16, Nsg2, Fabp7, Rassf1, Nbea, Atp5f1e, Magee1, Crybb1, Hba-a2, Xist,
Id4, Hbb-y, Rps11, BC094435, Rufy3, Acat1, Mllt11, Gpm6b, Jpt1, H3c2, Ube2d3, Cfl1, Rhoq, Atp5f1b, Myl12b, Erdr1x, Rpl35, Ubc, Rpl12, Rpl19, S100a10, RAB1, H2bc27, Tnnc2, Ywhaq,
Cox5a, Rpl32, Itm2a, Zbtb18, Dbi, Gm10269, Eomes
